Gene list: alpha-estradiol-403
Species: Homo sapiens
Database: Harmonizome dataset CMAP Signatures of Differentially Expressed Genes for Small Molecules
Set type: small molecule perturbation
Association: gene-small molecule associations by differential expression of gene following small molecule perturbation
Measurement: gene expression by microarray

Increased expression (100):
- FGL1 (fibrinogen like 1)
- CD5 (CD5 molecule)
- CSTF2T (cleavage stimulation factor subunit 2 tau variant)
- PSG11 (pregnancy specific beta-1-glycoprotein 11)
- TMEM63A (transmembrane protein 63A)
- CD38 (CD38 molecule)
- COPG2IT1 (COPG2 imprinted transcript 1)
- KCNQ3 (potassium voltage-gated channel subfamily Q member 3)
- MIR9-1HG (MIR9-1 host gene)
- DDX28 (DEAD-box helicase 28)
- LMTK2 (lemur tail kinase 2)
- IFNA4 (interferon alpha 4)
- CFAP70 (cilia and flagella associated protein 70)
- TNFRSF8 (TNF receptor superfamily member 8)
- TRAPPC14 (trafficking protein particle complex subunit 14)
- AJAP1 (adherens junctions associated protein 1)
- AQP3 (aquaporin 3 (Gill blood group))
- NUP160 (nucleoporin 160)
- IL2RG (interleukin 2 receptor subunit gamma)
- ITGB3 (integrin subunit beta 3)
- SIGLEC9 (sialic acid binding Ig like lectin 9)
- CASP10 (caspase 10)
- DGKA (diacylglycerol kinase alpha)
- ZNF460 (zinc finger protein 460)
- NAP1L1 (nucleosome assembly protein 1 like 1)
- MINK1 (misshapen like kinase 1)
- CFB (complement factor B)
- CHD2 (chromodomain helicase DNA binding protein 2)
- KIR3DL1 (killer cell immunoglobulin like receptor, three Ig domains and long cytoplasmic tail 1)
- PITPNM1 (phosphatidylinositol transfer protein membrane associated 1)
- LRP6 (LDL receptor related protein 6)
- FOSL2 (FOS like 2, AP-1 transcription factor subunit)
- BCAS1 (brain enriched myelin associated protein 1)
- ART3 (ADP-ribosyltransferase 3 (inactive))
- CD79A (CD79a molecule)
- KCNJ5 (potassium inwardly rectifying channel subfamily J member 5)
- HMGA1 (high mobility group AT-hook 1)
- PATZ1 (POZ/BTB and AT hook containing zinc finger 1)
- CLUHP3 (CLUH pseudogene 3)
- RAPGEFL1 (Rap guanine nucleotide exchange factor like 1)
- LIM2 (lens intrinsic membrane protein 2)
- SLC45A2 (solute carrier family 45 member 2)
- IGF1 (insulin like growth factor 1)
- KLHL28 (kelch like family member 28)
- PHOX2A (paired like homeobox 2A)
- RCAN1 (regulator of calcineurin 1)
- PPP1R10 (protein phosphatase 1 regulatory subunit 10)
- RARG (retinoic acid receptor gamma)
- CEMIP2 (cell migration inducing hyaluronidase 2)
- DEFA4 (defensin alpha 4)
- PDE12 (phosphodiesterase 12)
- LIMS2 (LIM zinc finger domain containing 2)
- USF2 (upstream transcription factor 2, c-fos interacting)
- SYNDIG1 (synapse differentiation inducing 1)
- IGFBP3 (insulin like growth factor binding protein 3)
- HAP1 (huntingtin associated protein 1)
- MNMIP1 (manchette microtubule inner protein 1)
- SDC3 (syndecan 3)
- EIF2AK1 (eukaryotic translation initiation factor 2 alpha kinase 1)
- CA6 (carbonic anhydrase 6)
- SLC39A2 (solute carrier family 39 member 2)
- LRCH4 (leucine rich repeats and calponin homology domain containing 4)
- PTGDS (prostaglandin D2 synthase)
- MC5R (melanocortin 5 receptor)
- LUZP4 (leucine zipper protein 4)
- ASTE1 (asteroid structure-specific endonuclease 1)
- NDRG2 (NDRG family member 2)
- COX5B (cytochrome c oxidase subunit 5B)
- MS4A6A (membrane spanning 4-domains A6A)
- TSPY1 (testis specific protein Y-linked 1)
- CYP46A1 (cytochrome P450 family 46 subfamily A member 1)
- LIN7B (lin-7 cell polarity scaffold B)
- PCYT1B (phosphate cytidylyltransferase 1B, choline)
- PSAT1 (phosphoserine aminotransferase 1)
- CHRNA3 (cholinergic receptor nicotinic alpha 3 subunit)
- LINC01558 (long intergenic non-protein coding RNA 1558)
- IL15RA (interleukin 15 receptor subunit alpha)
- ESR2 (estrogen receptor 2)
- GRPR (gastrin releasing peptide receptor)
- OAS3 (2'-5'-oligoadenylate synthetase 3)
- PTPRT (protein tyrosine phosphatase receptor type T)
- SLC66A3 (solute carrier family 66 member 3)
- MAP3K14 (mitogen-activated protein kinase kinase kinase 14)
- PROP1 (PROP paired-like homeobox 1)
- TPSAB1 (tryptase alpha/beta 1)
- MAFF (MAF bZIP transcription factor F)
- SLAMF8 (SLAM family member 8)
- IVL (involucrin)
- NMNAT2 (nicotinamide nucleotide adenylyltransferase 2)
- CLCN6 (Cl-/H+ antiporter 6)
- TRPM2 (transient receptor potential cation channel subfamily M member 2)
- MYOZ3 (myozenin 3)
- LMO3 (LIM domain only 3)
- GPR15 (G protein-coupled receptor 15)
- SAG (S-antigen visual arrestin)
- CD6 (CD6 molecule)
- IFIT3 (interferon induced protein with tetratricopeptide repeats 3)
- MICALL1 (MICAL like 1)
- DHRS9 (dehydrogenase/reductase 9)
- NTRK3 (neurotrophic receptor tyrosine kinase 3)

Decreased expression (98):
ACADM, ACTC1, ACVR1, ALDH2, ARHGAP45, ARHGAP5, ARHGEF5, ARPIN, BIK, CBX7, CDK3, CHST12, CLDN17, CLPB, CPOX, CRABP1, CRB1, CROT, CRYBB2P1, CYB5R2, DAPP1, DHX8, DNAAF2, DOK3, DUSP8,
EAF2, EFNA1, EPHA4, ERN2, EYA3, FLVCR2, FOXD1, FSD1, GADD45A, GATB, GDF3, GLMN, GMIP, GPN3, GRAMD2B, H2AC11, H2AC17, H2AC8, HACD2, IL25, JRKL, KCTD9, KIF20B, LIAS, LINC00574,
LMTK1, LOC440895, MAGOHB, MTMR10, MUL1, MXD3, MYBL2, MYOC, NRGN, NUDT13, NXPH3, OGFRL1, PCDHB3, PCOTH, PCTP, PEMT, PISD, PNRC1, PODNL1, PRR7, PSG7, RASSF1, RGP1, RPS17P5, S100PBP,
SCAF8, SLC2A6, SLC6A5, SMYD5, SNX24, SOX21, SPAG4, TBXT, TCEA2, TGFB1I1, TINAGL1, TJP2, TP53BP1, TRAF2, TRMT1L, WDR13, WWC2, XYLT2, ZHX2, ZKSCAN4, ZNF184, ZNF446, ZXDC
